A549 TOFACITINIB 100NM 24H
Homo sapiens, Enrichr library Sciplex Drug Perturbation Signatures 2025

Set type: genes differentially expressed after treatment with a drug or compound
Resource: https://jaspar.elixir.no/

Up-regulated or higher (497):
ITGB1, POLR1A, LRIF1, HMBS, RPS12, PSMD14, RIPK2, FAT1, ZNF106, CCT2, EGLN1, PDS5A, PA2G4, USP9X, OSMR, VAV2, ATP1B1, SGPP1, GDNF, NRCAM, MACF1, MTFR1, NCEH1, BCAP29, GULP1,
H1-10, TUT7, CCM2, MYOF, RTN4, SDHA, HSPH1, FTL, SLC12A2, ALDH3A1, TRIML2, TRIM28, CRLF3, RSPRY1, NRDC, RPL18, EEF2, MYEOV, UBC, COX8A, ATAD1, GATAD2B, AKR1B1, IGSF11, TMCC1,
NCKAP1, EGFR, EXOC6, ANKRD26, BRIP1, ANXA2, MAN1A2, ACTR2, PPFIA1, SETD1B, COASY, RBFOX2, HAUS1, GINM1, SNRPB, EIF3K, PRRC2B, DEPDC5, CPPED1, RSRC1, STK40, SMIM44, ABCA3, ARHGAP35, TUBB,
RAD51D, SWAP70, TAX1BP1, HMGN1, OSBPL10, GSTP1, ZNF394, ZNF367, FBXL5, NDUFB10, DCP2, ITCH, LARP1, SYNE2, NSMAF, AGO2, UTRN, USP14, CD44, ESCO1, TSPAN3, GAPDH, ANAPC5, BSG, NUFIP2,
DDX19A, NDUFAF6, PAXBP1, CLASP2, FANCI, LAPTM4B, DDX46, RPL32, AVPI1, MUC5AC, SEMA3A, CST1, EREG, ATP8B1, H2AX, GALNT1, ANKRD28, PSMF1, MRPL24, HNRNPF, VASP, POLA1, DPY30, CLIP1, MAST2,
XYLT2, RHOF, TPD52L1, SMARCC1, ASH1L, PSMB2, MAP2K6, EMC3, BPTF, AAR2, PPIB, U2AF2, MRPL47, ZFP36L1, TRPC4AP, CNTLN, GRAMD1B, RBL1, ZNF331, CLTC, PHB2, RUVBL1, ALDH1A1, IARS2, SIAH1,
HMMR, MAP2K2, EXOC4, TNFSF15, NEDD8, AFG2A, NSMCE4A, ATP5MC1, FAM13A, BUB1, CLU, TPM2, STAT1, ANXA11, NAA10, CHCHD3, PALLD, VPS26A, APP, PSMD2, HP1BP3, MPP3, ZNF431, STT3B, VGLL4,
CASP8AP2, CADM1, USP37, LYN, ACTN4, PSMA5, EPRS1, SLC25A5, PHAX, EMSY, VCL, RPS2, WDR62, RPN1, NHP2, EIF2B3, COPS2, TMEM192, KRT8, ANXA4, MAP7, MTOR, DNM3, ACAD10, MTR,
CD151, DCUN1D1, AOPEP, LRPAP1, RPS6, LRRFIP1, PUS7, FLII, PDCD6IP, MTCH2, TCF7L2, PTPRS, AKR1C3, ELOVL1, RNF24, WDHD1, TACR1, GPHRA, POTEF, ZFR, EHMT1, DCDC1, CDK5RAP2, TUT4, FBN2,
ACLY, AADAT, ADAT1, SERBP1, TXN2, RFX3, EIF3B, NAA20, NF1, RPS11, FSTL3, EMC10, PUM1, HSP90AA1, EPS8, RPS6KA3, PSMD7, TFRC, RAB14, PLCE1, HNRNPU, LONP1, RAB3B, KCTD1, BLVRB,
COL5A2, RNPEP, MSH6, POLA2, STAU1, RAI14, GDE1, ITGA6, POLR2L, NIBAN2, MAP1B, MYADM, GNAS, PSMD3, RPS13, TMEM131, TMEM50A, MYL12B, NQO1, SLC31A1, PUM2, AP1M2, SLC2A6, NDST1, RABEP1,
LONP2, EHBP1L1, EIF4G2, SETD5, NUAK1, MCM10, FBXO3, IP6K2, P3H2, RAB33B, ADD1, RSPO3, CDKAL1, P4HA2, COL4A3, PSMD1, SPTBN1, LGALS3BP, SMG7, STAT6, PPP1R12A, EIF3A, UQCRQ, BFAR, DNA2,
CACNA2D1, RABL6, TPD52, ATL3, MRPL13, DDX3X, TASOR, STK32B, XIAP, SEMA3C, RAB10, PSMB7, FLNB, MYH9, PIEZO1, CHKA, PCDHB16, TBK1, TMBIM6, METTL15, EEF1B2, RPLP1, NRP1, ZNF217, PIGM,
RBM28, JUP, CSDE1, MRTO4, RSF1, KCTD10, DNPEP, TAF3, RFWD3, DCBLD2, RPL37, MECP2, AKR1C1, SMYD4, CAPRIN1, MRPL12, MAP2K3, QSER1, UBTD2, ATXN7, TM7SF3, DTX2, AKR1C2, TAOK3, RASAL2,
TMEM123, TOP2A, PHF14, PLD3, INO80, TMPO, IGF2BP3, PSMC4, DLG1, CAVIN1, OST4, GDA, DIP2B, TASOR2, NUCKS1, CHD8, CSE1L, PKM, KIF13A, UBL4A, EIF4G3, RPS8, CHD9, CKAP4, DNAJC9,
ATP7A, TGOLN2, SURF4, HADHA, PFN1, SOX9, CENPF, TRAPPC8, TACC1, KRT81, MAP2K4, CENPP, SYTL2, SPRED2, DOCK5, UGDH, CPEB2, BICDL1, ZDHHC12, SUCLG2, DTL, ATE1, IP6K1, CYB5B, ELOB,
SYAP1, EZH2, ABHD12, LRRC23, UBE2Z, SNX8, YWHAQ, WSB1, SLC19A1, BDP1, GNAI1, EXOC6B, S100A4, RPL35, KRT19, FDPS, PRKDC, AAGAB, SLC25A43, HSP90AB1, NUP88, HOMER2, ENO1, KTN1, TMEM63A,
VEGFB, CCDC14, AKR1B10, KANK1, MAML2, HDLBP, ODR4, WDR70, GPR135, SMARCAD1, CDC42BPA, PRIM2, CAMKMT, IQCK, CAMSAP2, HJURP, ADCY8, SELENOI, ANKLE2, ZFAND5, TNPO3, CCT4, UBXN2A, CDYL, ZSWIM7,
PHF20, RAB2A, UBE2G2, VKORC1L1, GRB2, HNRNPA2B1, INF2, ATP1B3, FLNA, BRD2, ELOVL6, KRTAP11-1, NSRP1, ACTG1, VPS29, WDR59, RPL27, GPX2, ATP6V0A1, BMAL2, IQGAP2, GSR, ARHGAP18, IKBIP, TPM4,
TCF3, TM4SF4, CTDSPL2, CALM1, LUC7L3, ABI2, ARHGAP1, OPHN1, IPO5, UBE2O, WNT7B, KPNB1, CCDC18, CMTM8, GCNT2, MTBP, ZSCAN5A, RPL6, PPP1R21, SLC7A5, MBTPS1, XPO1

Down-regulated or lower (500):
ABCC2, ABCC3, ABHD2, ABL2, ACACA, ACBD3, ACTR3, ADAM17, ADI1, ADNP, AEBP2, AFF4, AGAP1, AKAP12, AKAP13, ALCAM, ANKS1A, ANP32A, ANXA7, AP3B1, ARFGEF1, ARHGAP26, ARHGEF11, ARHGEF28, ARIH1,
ARSD, ASAP1, ASAP2, ASCC3, ASPH, ATOSA, ATP2A2, ATP6V0A2, ATXN2, ATXN3, AUTS2, AVL9, AXL, B4GALT5, BABAM2, BAZ1B, BCAS3, BCL2L1, BCL9L, BICC1, BICRAL, BIRC6, BLTP3B, BMERB1, BMPR1B,
BRD4, BTBD7, C5, CA12, CACNA1D, CAMK2D, CARD8, CATSPERB, CBFA2T2, CCDC88A, CCSER2, CDC27, CDK13, CDKL5, CEACAM6, CEP192, CEP89, CERS6, CHD1L, CHD6, CHD7, CHTOP, CLINT1, CLIP2, CLMN,
CMIP, CNKSR2, CNTN1, CNTNAP3B, COMMD1, COX4I1, CP, CPNE8, CREBBP, CRIM1, CSGALNACT1, CSTPP1, CTBP2, CUL3, CUX1, CYP24A1, CYRIB, CYSTM1, DAPK1, DCAF1, DDX52, DENND1A, DENND2B, DENND4C, DENND5B,
DGKD, DIAPH2, DNAAF9, DNAJC1, DNM1, DNM1L, DOCK4, DOCK9, DOP1B, DPF2, DPP8, DSG2, DSPP, DUSP16, DYNC1H1, EEF1D, EFNA5, EGR1, EHBP1, EIF2AK3, EIF2S3, EIF4B, EIF4G1, ELK4, ELL2,
ELOF1, EML4, EPB41L1, EPHX1, EPN2, ERC1, ERC2, ERCC1, ETNK1, FAF1, FAM107B, FAM177A1, FBXL2, FBXL20, FBXO11, FBXO34, FBXW11, FBXW4, FER, FGA, FGD6, FGG, FHIT, FILIP1, FLOT1,
FMNL2, FN1, FNBP4, FNDC3A, FNDC3B, FRMD3, FRYL, FUT8, GABRB3, GALM, GALNT10, GALNT15, GAREM1, GCLC, GFPT1, GLIS3, GMDS, GNAQ, GNB1, GNB5, GNPDA1, GON4L, GPATCH8, GPCPD1, GPRIN3,
GRAMD1A, GRID1, GTF3C2, HDAC8, HERC2, HEXA, HIF1A, HLTF, HM13, HSPD1, IARS1, IBTK, IFT81, IGF2BP2, IGFBP4, IGSF1, INTS7, INVS, IPO7, IQGAP1, ITFG1, JAK1, JMJD1C, KANSL1, KAT6B,
KATNBL1, KCMF1, KCNT2, KDELR1, KDM3B, KDM5A, KIAA0319L, KIAA1671, KLF6, KLHL18, KLHL29, KMT2E, KMT5B, KYNU, LAMA5, LAMB1, LARGE1, LGR4, LHFPL2, LIMCH1, LINGO2, LPGAT1, LRMDA, LRRFIP2, LRSAM1,
MACROD2, MAGED1, MAGI3, MAP3K20, MBNL1, MED13L, MEGF8, MEIS3, MGAT5, MGLL, MGST1, MKI67, MKLN1, MLLT3, MLPH, MORF4L1, MPHOSPH9, MSI2, MSN, MTCL1, MTHFD1L, MTMR3, MTUS1, MUC5B, MYBBP1A,
MYO10, MYO18A, MYO1D, MYO6, MZF1, N4BP2L2, NBEAL1, NCOA2, NCOA3, NCOR2, NEMF, NFE2L2, NFIA, NFX1, NINL, NLGN4Y, NLK, NME7, NPM1, NPTN, NR1D2, NRF1, NRG1, NSD2, NSMCE2,
NTN4, NUDT5, NUMB, NUP98, NVL, OPA3, P3H4, P4HB, PAN3, PAPPA, PAPSS2, PAQR5, PARD3, PARVA, PATJ, PBX1, PCDH9, PCED1B, PCM1, PCMTD1, PCNX2, PDE10A, PDE3A, PDE4D, PDE8A,
PDIA3, PDIA6, PDS5B, PERP, PHACTR4, PHF21A, PIAS1, PICALM, PIK3C2A, PIP4K2A, PKN1, PKN2, PLAUR, PLCB1, PLCH1, PLEKHA5, PLEKHH2, PLXND1, PMEPA1, POLR1D, POU2F1, PPARD, PPARG, PPIP5K2, PPM1H,
PPP1R13B, PPP2CB, PPP4R3A, PPP6R2, PPP6R3, PRICKLE2, PRKCA, PRKCE, PRKD3, PRPF8, PSD3, PSPH, PTK2, PTPRA, PTPRJ, PTPRM, R3HDM1, R3HDM2, RAB1A, RAD54L2, RALY, RAP1GAP2, RAPH1, RARRES1, RARS1,
RBFOX3, RBM39, RBM6, RBMX, RCC1, RDH11, RDX, RGS12, RHEB, RICTOR, RNASE12, RNF19A, RNF213, RNF216, ROCK1, RPH3AL, RPL15, RPL28, RPL29, RPL3, RPS18, RPS27A, RPS7, RTCB, S100A11,
SCAF8, SEC22A, SEMA4B, SENP6, SEPTIN6, SEPTIN9, SH3RF1, SHANK2, SHTN1, SIN3A, SKA2, SKAP2, SKI, SKIL, SKP1, SLC22A3, SLC23A1, SLC25A13, SLC25A2, SLC25A21, SLC38A9, SLC39A11, SLC7A11, SLMAP, SMAD2,
SMOC1, SMYD3, SNAP25, SOCS6, SOS1, SOS2, SPAG9, SPATA17, SPATS2, SPOP, SPPL2A, SRSF11, SSH2, ST3GAL2, ST3GAL3, ST6GAL2, STK24, STRN3, SYT1, TACC2, TAF15, TANC2, TANGO6, TANK, TAPBP,
TBC1D5, TBC1D8, TBCA, TCF12, TENT2, TFPI, THOC2, THRAP3, THSD4, THSD7A, TKT, TLN2, TM9SF3, TMC5, TMED10, TMEM156, TMEM245, TMEM87A, TMEM87B, TMPRSS4, TMTC2, TNPO1, TNRC6A, TNS3, TNS4,
TP63, TPT1, TRIO, TRIP12, TRPC1, TRPM7, TSPAN14, TTC28, TTC7A, TXNRD1, UBA2, UBAP2, UBE2D2, UBE2H, UCK2, UNK, UQCRH, USP3, USP32, VDAC2, VIM, VMP1, VPS54, VPS72, VRK2,
VSIG10, WAPL, WDPCP, WDR20, WDR26, WDR43, WDR73, WWC1, WWOX, XPNPEP3, XPR1, XRN1, YAP1, YBX3, YWHAG, ZBTB20, ZBTB7A, ZCCHC7, ZDHHC14, ZFAND3, ZFAND6, ZFYVE9, ZNF146, ZNF207, ZNRF3
